Set: CPC006 PC3 24H-parthenolide-10.0
Species: Homo sapiens
Database: Enrichr library LINCS L1000 Chem Pert
Set type: genes differentially expressed after treatment with a drug or compound
Resource: https://clue.io/

Up-regulated or higher (74):
- FPGS (folylpolyglutamate synthase)
- DBH (dopamine beta-hydroxylase)
- POLD4 (DNA polymerase delta 4, accessory subunit)
- DDX28 (DEAD-box helicase 28)
- KIAA0753 (KIAA0753)
- APOA1 (apolipoprotein A1)
- DNAI2 (dynein axonemal intermediate chain 2)
- CCND2 (cyclin D2)
- EI24 (EI24 autophagy associated transmembrane protein)
- RFX1 (regulatory factor X1)
- HLF (HLF transcription factor, PAR bZIP family member)
- DCUN1D4 (defective in cullin neddylation 1 domain containing 4)
- AZGP1P1 (AZGP1 pseudogene 1)
- BOP1 (BOP1 ribosomal biogenesis factor)
- CCDC25 (coiled-coil domain containing 25)
- EIF3M (eukaryotic translation initiation factor 3 subunit M)
- HEBP1 (heme binding protein 1)
- GHR (growth hormone receptor)
- GLO1 (glyoxalase I)
- ODR4 (odr-4 GPCR localization factor homolog)
- CROCC (ciliary rootlet coiled-coil, rootletin)
- CDC40 (cell division cycle 40)
- RPS6KA1 (ribosomal protein S6 kinase A1)
- PRPF18 (pre-mRNA processing factor 18)
- KCNJ1 (potassium inwardly rectifying channel subfamily J member 1)
- TAF1A (TATA-box binding protein associated factor, RNA polymerase I subunit A)
- CORIN (corin, serine peptidase)
- ATP1A1 (ATPase Na+/K+ transporting subunit alpha 1)
- ARHGAP19 (Rho GTPase activating protein 19)
- H2BC4 (H2B clustered histone 4)
- BCL7C (BAF chromatin remodeling complex subunit BCL7C)
- SYNGR3 (synaptogyrin 3)
- NALF2 (NALCN channel auxiliary factor 2)
- P4HA2 (prolyl 4-hydroxylase subunit alpha 2)
- ALDH18A1 (aldehyde dehydrogenase 18 family member A1)
- CASP1 (caspase 1)
- AHNAK (AHNAK nucleoprotein)
- RAD50 (RAD50 double strand break repair protein)
- HNRNPH2 (heterogeneous nuclear ribonucleoprotein H2)
- AASS (aminoadipate-semialdehyde synthase)
- ILK (integrin linked kinase)
- CARMIL1 (capping protein regulator and myosin 1 linker 1)
- GPATCH1 (G-patch domain containing 1)
- AP3D1 (adaptor related protein complex 3 subunit delta 1)
- HCG4B (HLA complex group 4B)
- DYRK2 (dual specificity tyrosine phosphorylation regulated kinase 2)
- SIKE1 (suppressor of IKBKE 1)
- PCCB (propionyl-CoA carboxylase subunit beta)
- BCKDK (branched chain keto acid dehydrogenase kinase)
- CDHR1 (cadherin related family member 1)
- XYLB (xylulokinase)
- HOXA11 (homeobox A11)
- GDI2 (GDP dissociation inhibitor 2)
- ADH5 (alcohol dehydrogenase 5 (class III), chi polypeptide)
- RGS5 (regulator of G protein signaling 5)
- CAP2 (cyclase associated actin cytoskeleton regulatory protein 2)
- ATP6V1E1 (ATPase H+ transporting V1 subunit E1)
- C1orf116 (chromosome 1 open reading frame 116)
- BCR (BCR activator of RhoGEF and GTPase)
- XK (X-linked Kx blood group antigen, Kell and VPS13A binding protein)
- PNP (purine nucleoside phosphorylase)
- ADCY2 (adenylate cyclase 2)
- CCNF (cyclin F)
- ABHD2 (abhydrolase domain containing 2, acylglycerol lipase)
- GRN (granulin precursor)
- ERLIN1 (ER lipid raft associated 1)
- DNAH3 (dynein axonemal heavy chain 3)
- TP53BP2 (tumor protein p53 binding protein 2)
- HLTF (helicase like transcription factor)
- FUT1 (fucosyltransferase 1 (H blood group))
- PTK2B (protein tyrosine kinase 2 beta)
- ANK1 (ankyrin 1)
- BCL10 (BCL10 immune signaling adaptor)
- SMC1A (structural maintenance of chromosomes 1A)

Down-regulated or lower (67):
ABHD6 ACKR4 ALDH3B1 ALDH7A1 ANAPC5 API5 ATF1 BHLHE40 BICD2 CAD CALM1 CAPNS1 CASP10 CCDC40 CCHCR1 CD24 CDC14B CEP68 CHST5 CLU COL10A1 COL11A1 COL16A1 COX7A2 COX7B
CPOX CTSE DDR2 DLEC1 ECPAS EID1 ENPP1 ENSA FBRS FZD1 FZD7 GPR161 IGFALS IL1R1 IL6ST KAT2B KCND3 KDM4A LPCAT4 MIA2 NISCH NTRK2 NUP133 OR7A5 P2RY2
PHC1 PIGF PUF60 RBCK1 RUVBL1 SATB1 SNX6 TMEM94 TRAPPC6A TRIM2 VAMP1 ZNF783 ZNF787 ZNF79 ZNHIT2 ZNHIT3 ZNHIT6
